Gene set: CPC006 THP1 6H-np-001236-40.0
Species: Homo sapiens
Database: Enrichr library LINCS L1000 Chem Pert
Set type: genes differentially expressed after treatment with a drug or compound
Resource: https://clue.io/

Up-regulated or higher (59):
MARS1 TAFAZZIN TSKU TCP11L1 MTF2 TALDO1 DNMT1 PHKA1 TANK RARB PNLIPRP2 SYTL2 IGHM IL16 KHDRBS2 CCL17 ITGB3 IGF1R LAMP2 EXOSC4 ZWINT LSM14A PMP22 DCAF11 CEBPA
SLC25A13 ATP6V0A1 CCND2 CD44 TMEM230 OGFRL1 RPA2 PMPCA SFRP1 ATP13A1 VHL ZNF821 APLNR TANC2 COLQ NPBWR2 APMAP CALCRL ELK4 HOMER2 CYP2E1 BTBD2 RPAP1 ABR EPS8
ANKRD26 TRIM13 CAPRIN1 NR2F6 ST3GAL6 JMJD7 DKFZP434A062 IFNGR1 NPHP4

Down-regulated or lower (23):
A1CF, ARHGAP15, ATRX, BBS4, BCLAF1, BMP1, CEP85, COL6A2, DNAL4, DPP6, FKBP4, GOLPH3L, IFNA2, JADE2, NRP1, PRKACA, PRKAR1A, PTPRK, RXYLT1, SH3BP5, SMNDC1, TLR4, TNIP1
